Set: BA-18-SW37_0.1uM
Species: Homo sapiens
Database: Harmonizome dataset NIBR DRUG-seq U2OS MoA Box Gene Expression Profiles
Description: Dose=0.1uM, Ciluprevir (Novartis, 9853710)
Link: https://pubchem.ncbi.nlm.nih.gov/compound/9853710
Set type: drug perturbation
Association: gene-drug perturbation associations by differential expression of gene following drug perturbation
Measurement: gene expression by RNA-seq

Increased expression (6):
- RPS3 (ribosomal protein S3)
- LGALS3BP (galectin 3 binding protein)
- LPA (lipoprotein(a))
- RPS15A (ribosomal protein S15a)
- MYL6 (myosin light chain 6)
- RPS23 (ribosomal protein S23)

Decreased expression (10):
CCDC167 DHRS2 FKBP2 THEM6 LRP10 CYB561D2 ZNF316 PTOV1 TMEM258 SLC52A2
